# 9hr sulfasalazine

Organism: Rattus norvegicus
Source: Enrichr library TG GATES 2020
Set type: genes differentially expressed in rat or human cells and tissues after a compound
Resource: https://toxico.nibiohn.go.jp/english/

Genes (254):
Zfp764l1, Gucy1b2, Baz1a, Ddx17, Atp8a1, Ube3al1, Ppcs, Gnl3, Ak4, Avpr1a, Tsku, Dimt1, Golm1, Il17ra, Tmem9, Aldh1b1, Tsc22d1, Fmo3, Hycc2, Ing3, Slc34a2, Ndufaf4, Cyp26a1, Pdcd4, Ppp2r5a,
Rab40b, Pik3ap1, Slc25a23, Slc38a2, Smagp, Adora2b, Hacl1, Angptl4, Pdp2, Med1, Odf2l, Nav2, Eepd1, Rt1-ec2, H6pd, Slc25a33, Irf6, Itpr1, Anks4b, Sult2a2, Mpg, Hamp, Etv3, Fbxo30, Zfp612,
Cxxc1, Kin, Slc25a32, Inhba, B4galt5, Rcbtb2, Acot2, Polr1f, Zcchc24, Tmed5, RT1-Ba, Ercc8, Gpr146, Ccnd1, Prdm10, Gtf3c3, Dusp6, Sec22a, Trim47, Xpnpep2, Srxn1, Fbxl17l1, Ackr4, Tkfc, Ccdc127,
Zfand5, Eeig2, Retreg1, Gadd45a, Spring1, Marcks, Lrp5, LOC134484068, Gpatch4, Unkl, Fasn, Hsdl2, Slc13a2, Il33, Eif4ebp3, Lpin1, Lox, Igll2, Fkbp5, F8, Smc6, Zrsr2-ps1, LOC100912031, Prkacb, Bmp2k,
Trub2, Mia3, LOC100361067, Hes6, Wdr75, Rnf113a2, Bnip3l, Zfand2a, LOC102546432, Gldc, Pex11a, Epb41, Slc20a1, Nqo1, C11h21orf91, Dtx4, Csrp1, Ablim3, Lyst, Pla2g12a, Fitm2, Xiap, ALDR5, Bhlhe41, Rtn4rl1,
Irf1, Cgn, Mapk9, Stx2, Slc49a4, Tom1l2, Plin3, Hyal3, Rtn4, Trib3, Heatr1, Fahd1, Acaca, Cks2, Sgms1, BCL2A1A, Alas1, Ifngr2, Psmd14, Sestd1, Slc13a4, Adra2b, Lrrn4, Ptpn4, Rapgef4,
Egr1, Edem1, Clic4, Trak2, Eif1a, Wdr3, Wipf1, Zfpm1, Chlsn, Ctdspl, Rcbtb1, LOC100910424, Nampt, Dgkz, Pfkfb1, Riox1, Extl1, Kank2, Igfbp3, LOC102555644, Klf2, Steap3, Oaf, Lasp1, Gadd45b,
Crls1, Carhsp1, Akt2, Tle1, Cyp4b1, Irgm2, Bambi, Tgfbr2, Sdc4, Elovl6, Id4, Mafb, Pmm1, Ccn2, Icam1, Hrk, Spata13, Micu3, Taf4b, Impact, Coq10b, Tent5a, S1pr1, Pnkd, Tsr1,
Cep70, Esm1, Hdhd3, Nt5e, Bcor, Cryz, Akap8l, Gpam, Pklr, Ugt2b1, Eva1a, Tsc22d2, Slc29a1, Hspb1, Coro1a, Vcl, Zbtb18, Il6st, Bnip3, Por, Dixdc1, Fam149a, Cxcl12, IRGM1, Cldn25,
Rcc2, Fzr1, Tmcc3, Txlng, Cth, Gch1, RT1-CE5, Trpc2, Sebox, Rpf2, Rab30, Msh3, Mdm2, Eci1, Cdt1, Gpr108, Klf9, Snrpb2, Mphosph10, Bmf, LOC102555400, Akr1b15, Glyatl2, Mafg, Reep6,
Igtp, Cyp2j3, Polr1e, Rab38
